Organism: Homo sapiens
Source: Enrichr library Sciplex Drug Perturbation Signatures 2025
Set type: genes differentially expressed after treatment with a drug or compound
Resource: https://jaspar.elixir.no/

Up-regulated or higher (500):
LSG1 GABRG3 SETX MAP1B RELN HNRNPA0 TAGLN2 FANCM STAMBP DHDDS TOP6BL NIBAN1 MYADM ZNF346 GFOD1 KIF15 SF3B2 NAPG TXNDC12 USO1 SMARCA4 SQSTM1 ZNF83 RACK1 RDH13
HACD3 PRKAR2A CTDSPL VIM DNAJC11 HEATR5B ASCC3 ANKHD1 PKN1 XPO5 TMEM41A HMGXB4 SACK1A SF3A3 HIPK2 BST2 SNRPB ARHGAP11B ENPP3 MAP3K5 RCC2 STX18 GSE1 GPC5 LRP12
DYNC1LI1 ODR4 CYCS ANKRD11 SFI1 LRBA TNFAIP8 CALN1 ACTR3B UBTF SMC4 TNKS FOXP1 WWOX USP54 NEMF NUP214 ARHGAP1 UBN1 TMEM245 ATG7 LOC112694756 SLC25A26 TPR R3HDM1
MCAM PFAS NDUFB7 TRIM27 BRCC3 TMEM44 APOLD1 ZNF586 DDI2 MAN1A1 JMJD1C STAU1 KPNA6 NEBL ITGB1 DIAPH1 ASPM TRIM56 ZDHHC17 DAXX BRCA1 POLR1B CCDC6 EVI5 DENND4C
PRRC2A ZNF518B BPTF ATRX ELOVL6 RPS14 DOCK8 CDC25C MACF1 CLCN3 GFPT1 MAVS DENND4A FBXO7 CSNK1A1 PRDX5 PDPR AK3 TCP1 CEP290 CANX NUP62 RFWD3 P2RX1 MIB1
TTF1 PCSK6 XKR3 C1RL TAF15 CCT2 NT5C3A EEF2 POLA2 CSNK2A2 PPP4R3A MCM4 FBXO42 MTR RBM39 TLN1 MED15 POT1 CARNMT1 GRAMD1A CDC42 SLTM GNAS APLP2 PRKCB
CHCHD2 MAP2K7 NAA25 FNBP1 MAP7D1 MCU TARS2 GLO1 SPOP ESRRA VIRMA HADHA EPC1 SAFB2 TMEM164 PHKB BUB1B CMC4 NECTIN2 DEK SLC35F2 PIK3C2A CDC42BPA CEP162 HMGA1
PABPC1L CEP57L1 LIN9 YEATS2 BZW2 SCLT1 PAICS HSP90B1 MBOAT1 SERBP1 SOAT2 SPATS2L XIAP MASTL ADGRV1 LMTK3 CLIP1 PSMA7 PRMT5 LARP1B SNW1 PSMD14 MAP2K1 UBE2M MEF2A
DNAJC5 GATA1 TMEM120B MED14 PRPF8 STX6 RBM28 ZBTB37 GMPS ANKRD12 PSMB7 NCAPG ADAM17 POLK PLEKHB2 SEC31A DCUN1D5 PHB1 SON TOP2A MTDH EXOC6B ROCK2 HIPK3 CEP350
GAB2 DMWD TSEN2 PFN1 HERC2 MTREX ATP2B1 POLR2E CHD1 DARS1 EEA1 EPB41L5 STX7 IRF2 FAM13A MARCHF8 BAG6 TTC3 LMBRD2 LRRC58 HECTD1 RB1 SASH1 CAVIN1 TBC1D9B
MARCHF7 RCOR1 RAB33B RABGAP1L SUMO2 STXBP3 HYCC2 MAP4K3 PA2G4 PARD3B BLTP3A ZNF562 RNF24 TRAP1 WDHD1 PPP6R1 USP14 NCAPG2 CRADD FHIT SCAF8 PHIP SUFU RPN1 CRTAC1
ZMIZ1 SRRM1 PDSS2 XPO1 ARHGAP24 STIL RUFY2 FAF2 MUSK INTS12 UBC AKAP11 ITPR1 STK38 ACTN4 RTN4 ANKMY2 CSNK1G2 FYB1 CCDC93 VPS51 CENPF SPCS3 THRB PUDP
NBAS LAMB1 PLEC ANKLE2 PPM1G ELAPOR2 KPNA4 SLC25A16 MIGA1 URB1 GDA TUBB CNOT10 SPPL2B ENO1 SAFB PTH2R EEFSEC TMOD1 PIK3CB RNF213 GAN HUWE1 ZFPM2 PPP1R16B
MARCHF1 SCFD2 ROBO2 KCTD20 MYO16 MEGF8 EIF2B3 PNPT1 FLNB ACTR3 SVIP PRKDC CDCP1 EPRS1 SAP130 TMEM63A LDHB TBC1D23 DLAT GAPDH UBAP2 PKN2 IGF2BP2 MAP2K5 VCL
MMS22L PPARGC1B NAE1 LRPPRC RAB11FIP1 PGRMC1 ATG16L1 FAM133B SMC1A DNAJC2 AURKA EID1 CDK6 PEX26 ZDHHC2 ABL2 GALNT10 MAPKBP1 RPL4 IDH3A NUP155 PSPC1 LRP8 BIRC6 RABL6
PRAME UQCRC2 RARS1 RPS6 RIOK3 FARS2 RSL1D1 PDIA4 TFPI ATXN7L1 PCM1 SLC25A2 TP53BP2 RPL7L1 LDLRAP1 NUP160 SFTPA2 SPPL2A VRK1 CCDC91 RITA1 TMEM161A PDCD6IP RPS8 CCM2
GPANK1 ST13 TRPC4AP TRAF3 YIPF5 EPHB6 DDX6 CLASP2 WAC BLTP2 UBE2D3 SNRPD3 PTRH2 NCAM2 SMURF2 KIF2C PTPN1 PIAS1 NCAPD3 ZC3H13 ZBTB35 TMEM64 SCAI DGLUCY BTF3L4
NLRP1 CEP128 HSPA5 TRAM1 ALS2 SLC35B4 CBX5 NAA11 RSRP1 DAGLB HSPD1 RPSA NOL9 STT3B IREB2 BAZ1B DHCR24 TBC1D14 MFGE8 NPTN NLK SENP6 DIAPH3 SYCP2L ITGB3BP
SPTLC1 SNX29 CLEC16A GOLGA4 ZKSCAN1 TENT2 ZNF367 RAD51B KIF20B NUCB1 RPLP1 TNFRSF1B WASHC5 ABCF2 BDP1 LEPROT CALR RUNX1 HSP90AB1 HEPH VDAC2 KLHL20 RPL14 SLC6A6 ACER3
F2RL3 HMBOX1 SPCS1 OGT DTL MAPRE2 VKORC1L1 CHAF1A RACGAP1 CD81 MYCBP2 MBOAT2 FKBP15 GSTK1 HOMER1 SNX9 DFFA RSRC2 MED23 PHF14 NCALD KIF2A GALK2 WARS1 FBXL17

Down-regulated or lower (499):
OGDH, ECPAS, RHOH, PEX14, FAM20B, TIAM2, ECHDC1, EZH2, MOB3B, SMYD3, KLHL24, SRPK1, PTPRA, RBM26, TRAPPC9, CYFIP1, ZC3H4, JARID2, ANKRD27, SEC23B, GNGT1, HGS, AMBRA1, QKI, PTGES2,
BAZ2B, ASH1L, ATM, FUBP3, RB1CC1, PPFIA1, ANK3, USP15, CDC73, SLMAP, ELF2, SGMS1, NRIP1, TJP1, WDR36, HDAC8, RPLP2, SREBF2, SPAG9, CLPX, ADIPOR2, FAM193A, GTF2F2, LIN28B, FUBP1,
FLYWCH1, SLC16A1, CUX1, ASPH, SIPA1L1, TOR1AIP2, MTHFR, SPRED2, TMOD3, PABPC1, TPT1, ACSL4, HIVEP1, SCN9A, PSPH, RBM17, ARFGEF2, LAPTM4B, PHC2, RNF149, PTBP3, DYRK1A, CCT5, TNPO3, ACIN1,
ICE2, CBFB, DMD, RANBP9, AIRIM, UBA2, KIF13A, CEP192, NDFIP1, CASS4, ASXL1, GAK, MYO1D, LIMS1, PTPN12, CYP20A1, TBC1D20, GTF2E2, RAB27B, TJAP1, TMBIM6, RHOT1, MEIS2, CR1L, KIAA0232,
UBR2, PAPSS1, UBA6, MYO19, LMBR1, TRAK1, RASA2, TNRC18, USP32, KLHDC10, KNTC1, AK2, SHPRH, TCF3, CEP170, SOCS4, ARHGAP21, FASN, TAF1D, STXBP5, AXIN1, CD46, MAPKAP1, RHAG, ABCB10,
HNRNPA2B1, TBC1D32, XYLB, MTFR1, SFPQ, LPIN1, PKN3, COXFA4, VPS13D, DIP2B, GDNF, SLC22A4, YWHAG, UBR5, MBNL1, EXOSC1, CELF1, INO80, ELL2, CD44, SLC39A11, NCOA3, H2AZ2, PTPRB, AGO1,
RBM19, KHDC4, NCOR2, CRK, XPR1, RPL26, SRGAP2, RAB28, SMURF1, CCT3, SNRNP70, RCC1L, PJA2, ARID2, WNK1, ENSA, KARS1, MED13L, DNM2, CUL3, CHST11, SEC61A1, AIG1, NEDD4L, CD2AP,
MARCHF3, ADD1, ELP6, WDR70, ATG5, SMCHD1, PDE3B, CSNK1D, P4HA1, MCF2L2, MED27, RNF217, ZNF804B, HNRNPU, DMXL2, DMTF1, COMMD10, AGPAT5, TIMP1, CFAP70, GNB1L, PI4KA, DYM, DCUN1D4, NR3C1,
PRNP, GTF2A1, TFF1, STAG2, TFCP2, SLC17A5, RPRD2, SHTN1, KIDINS220, ZNHIT1, MYO3B, TMEM161B, RPS9, TET2, ZMYM4, PNPLA8, ASXL2, FOXRED2, ABCC5, CARS1, PPA2, RPS6KC1, TOR1B, SDCCAG8, TRIM24,
EPM2AIP1, UBE2K, ZNF791, CHPT1, CAPNS1, CLIP2, RBM14-RBM4, SLCO2B1, ADD3, USP45, CAPZB, ZFAND3, CCNY, ASAP1, BICRAL, VCP, KDM2A, MPV17, HS2ST1, YWHAE, POGZ, LTBP1, PRKCA, XPO7, PLCL1,
LRP10, ARL5A, SNX25, PHPT1, PSMD5, INSIG1, DOCK9, UBR3, SKI, CDC27, PITPNA, TAB2, METTL16, VAC14, CCDC88A, SLC25A37, CSMD1, CLASP1, MAML2, SNRPE, CNPY2, PDE7A, CNKSR3, ANKRD17, PTK2,
UBR4, CHD4, ATP6V0A2, BLTP1, ESYT2, POLR1A, KDM6A, SSBP1, NUMB, FCHSD2, NMU, STK40, EPB41, GNAI3, TRA2A, JAK2, GIGYF2, AGAP1, ZRANB3, RBM33, NFIA, ACOX1, OPA3, VOPP1, PLEKHA5,
EPC2, MCPH1, MICAL2, IQGAP1, MAN1A2, CDC42SE2, TIPRL, METAP1, PUM2, SSH2, ACACA, HERC1, TNRC6C, REV1, CORO1C, FAR1, AK1, KMT2C, SCAMP2, MTCH2, MIER1, UBE2L3, MDM4, FNDC3A, BSG,
KYAT3, USP6NL, CSPP1, LYRM4, RPL36A, TYW1B, EIF3J, NOP58, UBE2Z, HSP90AA1, RC3H1, BRIP1, CPED1, STEAP1B, CHCHD3, PCNX4, HIRA, YES1, STXBP4, NR6A1, SETD2, PIEZO1, STRN3, CEP85L, KDM4B,
TCAIM, DDX17, CDK12, DLGAP3, SNX14, TMEM50B, RAP1B, SOS2, VRK3, CUL4B, UBAC1, ITFG1, RNF214, GALNT2, PMEPA1, AHCYL1, WDR45B, EXOC2, FOXK2, PRKRIP1, KHDRBS1, CD59, AVL9, VAPA, KIF14,
PHACTR4, B4GALT5, COPS3, GPATCH8, TBL1XR1, AP3B1, ERI3, DNAJC7, SPATS2, TTC1, ZNF280B, ANK1, WDR43, PPP6R3, DDX5, GATAD2B, CCND3, H4C3, PKIB, FDPS, TNIK, AFF1, DLG1, HP1BP3, PAN3,
ACVR1, PRKCI, SLC12A2, ETF1, NSMCE2, SOS1, SLC23A1, PSMB3, ARHGAP12, AGO2, MSI2, CRKL, CAPRIN1, CYTH3, ABO, ST8SIA6, CASK, ADAR, AKAP8L, AP1G1, CDC45, OSBPL8, TAOK3, CDK17, HBE1,
TENM1, MFHAS1, COG5, MFN2, PPP1R12B, ADAMTS3, DNAJC9, PGK1, FAM222B, PHF21A, USP42, LRIF1, USP53, EYA3, CNOT4, AHNAK, BLVRB, N4BP2L2, SLC30A6, KLF3, CFAP161, STON2, ZEB2, SMG6, ANKRD28,
ZNF609, SUPT3H, NKTR, KLHL22, PHF20, SRSF4, SMC6, ESRRB, REEP3, ST6GAL1, IMMP2L, SORCS1, MRPL13, MVD, CAB39, PANK3, EIF4G3, MRPS27, REV3L, BMP2K, CRLF3, PTPN4, COPA, ATP13A3, SECISBP2,
RHOBTB3, RPL31, LYN, TTC28, NUP153, NFE2L2, PSME3IP1, EPG5, SLC20A2, CTBP2, MYO18A, LRRC41, DYNC1H1, UQCC2, ZCCHC7, ANKIB1, ADARB1, H1-10, TMEM181, EFCAB14, TMEM209, CBR4, RFX3, KRT18

Gene set: K562 LOMUSTINE 10UM 24H
